Organism: Homo sapiens
Source: Harmonizome dataset LINCS L1000 CMAP Signatures of Differentially Expressed Genes for Small Molecules
Set type: small molecule perturbation
Association: gene-small molecule associations by differential expression of gene following small molecule perturbation
Measurement: gene expression by L1000 assay

Increased expression (60):
- UAP1 (UDP-N-acetylglucosamine pyrophosphorylase 1)
- CMTM6 (CKLF like MARVEL transmembrane domain containing 6)
- AGR2 (anterior gradient 2, protein disulphide isomerase family member)
- ID2 (inhibitor of DNA binding 2)
- DMAC2L (distal membrane arm assembly component 2 like)
- PRKCZ (protein kinase C zeta)
- CSTA (cystatin A)
- S100A8 (S100 calcium binding protein A8)
- KRT10 (keratin 10)
- NRN1 (neuritin 1)
- AKR1C3 (aldo-keto reductase family 1 member C3)
- CXCL5 (C-X-C motif chemokine ligand 5)
- SERPINA3 (serpin family A member 3)
- PTGDS (prostaglandin D2 synthase)
- KLF4 (KLF transcription factor 4)
- GPX2 (glutathione peroxidase 2)
- TCN1 (transcobalamin 1)
- SLC4A4 (solute carrier family 4 member 4)
- SORD (sorbitol dehydrogenase)
- NQO1 (NAD(P)H quinone dehydrogenase 1)
- AKR1B10 (aldo-keto reductase family 1 member B10)
- LRP10 (LDL receptor related protein 10)
- HOXC6 (homeobox C6)
- IGFBP2 (insulin like growth factor binding protein 2)
- TGM2 (transglutaminase 2)
- AKAP7 (A-kinase anchoring protein 7)
- EIF1AY (eukaryotic translation initiation factor 1A Y-linked)
- SLC7A11 (solute carrier family 7 member 11)
- 1060P11.3
- FUCA1 (alpha-L-fucosidase 1)
- S100A9 (S100 calcium binding protein A9)
- GCNT1 (glucosaminyl (N-acetyl) transferase 1)
- TM4SF1 (transmembrane 4 L six family member 1)
- SLC1A1 (solute carrier family 1 member 1)
- RARRES1 (retinoic acid receptor responder 1)
- RPL36 (ribosomal protein L36)
- BACE2 (beta-secretase 2)
- BLVRB (biliverdin reductase B)
- CD59 (CD59 molecule (CD59 blood group))
- MBOAT7 (membrane bound acylglycerophosphatidylinositol O-acyltransferase MBOAT7)
- ADO (2-aminoethanethiol dioxygenase)
- CST3 (cystatin C)
- FOLR1 (folate receptor alpha)
- CXCL8 (C-X-C motif chemokine ligand 8)
- DDX3Y (DEAD-box helicase 3 Y-linked)
- CYP1B1 (cytochrome P450 family 1 subfamily B member 1)
- MUC5B (mucin 5B, oligomeric mucus/gel-forming)
- BUD23 (BUD23 rRNA methyltransferase and ribosome maturation factor)
- AMD1 (adenosylmethionine decarboxylase 1)
- TGFBI (transforming growth factor beta induced)
- TFF1 (trefoil factor 1)
- TSPAN13 (tetraspanin 13)
- EIF5A (eukaryotic translation initiation factor 5A)
- ACLY (ATP citrate lyase)
- HS3ST1 (heparan sulfate-glucosamine 3-sulfotransferase 1)
- TRIM16 (tripartite motif containing 16)
- SLC44A4 (solute carrier family 44 member 4)
- BAMBI (BMP and activin membrane bound inhibitor)
- ALDH3A1 (aldehyde dehydrogenase 3 family member A1)
- CA12 (carbonic anhydrase 12)

Decreased expression (87):
FILIP1L, PTGS1, CILP, HTRA1, ETS1, ASPN, NID1, IGHM, IGKC, DPYSL3, DNAJB6, STON1, SPARCL1, LRRC17, FHOD3, ARMCX1, RGCC, PEA15, THBS2, DFFA, CA2, NIBAN1, SGCE, PLVAP, P3H2,
VTCN1, XIST, PBX3, GPM6B, CADM1, SORL1, BEX4, ACKR3, DCHS1, COL8A2, CRABP2, RGS1, RUNX1T1, RTN2, CXCR4, ADGRF5, CSRP2, CDH11, IGL, CLEC2B, SULF1, MZB1, ALDH7A1, GUSBP11, MME,
ANGPTL2, DKK3, LPAR6, PELI1, RGS5, PECAM1, CHAC1, FST, TSPAN12, CD93, CORO1A, CX3CR1, MFAP2, GATM, JCHAIN, CD40, FABP4, ANK2, SCG2, FNBP1, ABCA1, ADH1B, PPP1R16B, RCBTB2, JAM3,
IFI16, TEK, ZMIZ1, KLF9, WLS, ADA2, FHL1, SLC38A1, ARMCX2, MEIS2, EFHD1, MEF2C

Set: BRD-A09164687_1495-0136_VCAP_24.0_h_10.0_um
